Organism: Homo sapiens
Source: Harmonizome dataset LINCS L1000 CMAP Signatures of Differentially Expressed Genes for Small Molecules
Set type: small molecule perturbation
Association: gene-small molecule associations by differential expression of gene following small molecule perturbation
Measurement: gene expression by L1000 assay

Increased expression (18):
- B4GALT5 (beta-1,4-galactosyltransferase 5)
- FBN2 (fibrillin 2)
- MEIS1 (Meis homeobox 1)
- CXCL13 (C-X-C motif chemokine ligand 13)
- NNMT (nicotinamide N-methyltransferase)
- ZBTB16 (zinc finger and BTB domain containing 16)
- BAMBI (BMP and activin membrane bound inhibitor)
- SRGN (serglycin)
- RNF167 (ring finger protein 167)
- SERPINE2 (serpin family E member 2)
- LAPTM4B (lysosomal protein transmembrane 4 beta)
- TSC22D3 (TSC22 domain family member 3)
- C3 (complement C3)
- FABP4 (fatty acid binding protein 4)
- SLPI (secretory leukocyte peptidase inhibitor)
- SERPINE1 (serpin family E member 1)
- DDIT4 (DNA damage inducible transcript 4)
- HBB (hemoglobin subunit beta)

Decreased expression (39):
- 1060P11.3
- ADGRG1 (adhesion G protein-coupled receptor G1)
- CD24 (CD24 molecule)
- CD44 (CD44 molecule (IN blood group))
- CDH1 (cadherin 1)
- CSGALNACT1 (chondroitin sulfate N-acetylgalactosaminyltransferase 1)
- CXADR (CXADR cell adhesion molecule)
- CXCL5 (C-X-C motif chemokine ligand 5)
- CYBA (cytochrome b-245 alpha chain)
- DKK3 (dickkopf Wnt signaling pathway inhibitor 3)
- EPB41L3 (erythrocyte membrane protein band 4.1 like 3)
- GALNT12 (polypeptide N-acetylgalactosaminyltransferase 12)
- GDF15 (growth differentiation factor 15)
- GNG11 (G protein subunit gamma 11)
- HES1 (hes family bHLH transcription factor 1)
- ID2 (inhibitor of DNA binding 2)
- IGFBP3 (insulin like growth factor binding protein 3)
- IGFBP5 (insulin like growth factor binding protein 5)
- IGL (immunoglobulin lambda locus)
- INSR (insulin receptor)
- JCHAIN (joining chain of multimeric IgA and IgM)
- KRT19 (keratin 19)
- MDFIC (MyoD family inhibitor domain containing)
- MDK (midkine)
- MX1 (MX dynamin like GTPase 1)
- NLGN4X (neuroligin 4 X-linked)
- PAK1 (p21 (RAC1) activated kinase 1)
- PLK2 (polo like kinase 2)
- RAB11FIP1 (RAB11 family interacting protein 1)
- RBM3 (RNA binding motif protein 3)
- RBM47 (RNA binding motif protein 47)
- SOX9 (SRY-box transcription factor 9)
- STC1 (stanniocalcin 1)
- TFF1 (trefoil factor 1)
- TMEM255A (transmembrane protein 255A)
- TMSB15A (thymosin beta 15A)
- TOX3 (TOX high mobility group box family member 3)
- TSPAN8 (tetraspanin 8)
- TUFT1 (tuftelin 1)

Set: BRD-A10188456_DEXAMETHASONE_HA1E_24.0_h_10.0_um
